corticosterone 5753 rat GSE37618 sample 3094
Rattus norvegicus, Enrichr library Drug Perturbations from GEO

Study: GSE37618
Set type: genes differentially expressed after treatment with a drug or compound
Resource: http://www.ncbi.nlm.nih.gov/geo/

Up-regulated or higher (319):
Abcc1, Abracl, Adam6, Adarb1, Adk, Agrn, Ahnak, Aifm1, Akap8, Akt2, Aldh1a1, Ankrd24, Anp32a, Arc, Arf1, Arfgap1, Arpc5l, Asmt, Asph, Atg16l1, Atp2b1, Atp5pd, Atp6v1d, Atrn, Atrx,
B3gat1, B4galnt1, Bbx, Bhlhe41, Bmp2k, Bmyc, Bok, Bsg, Bsn, Bud31, C1qc, Cacna2d1, Cacnb2, Camk2a, Camk2b, Camk4, Camkk1, Cap2, Cbx1, Ccnd2, Cd74, Cdo1, Celf1, Cep95, Cgref1,
Chchd6, Chmp2a, Chn1, Clec10a, Cnih2, Cnksr2, Cnrip1, Col5a2, Coro1a, Coro1b, Cpd, Cpsf3, Crcp, Crp, Cs, Ctsj, Ctsk, Cttn, Cxcl13, Cxcl2, Dbp, Dcaf11, Ddx42, Dgka, Dgkg,
Dgkz, Dhodh, Dlg3, Dlgap4, Dnajb5, Dnal4, Doc2b, Dpp6, Dusp1, Dusp6, Eed, Egr1, Egr2, Egr3, Eif2s1, Eif5b, Epha7, Ephb3, Epn2, Exoc4, Exosc9, Fam32a, Farsa, Fbxw5, Fgd4,
Flnb, Foxg1, Gabrb3, Gabrg2, Gde1, Gdi2, Glg1, Gm2a, Gng10, Gpc1, Grb14, Gria2, Grik5, Gsk3b, Gstm1, Gsto1, Guk1, Gzmm, Higd2a, Hmgb2, Homer1, Hpca, Hpcal4, Hsp90ab1, Hspa2,
Htr5b, Huwe1, Idi1, Ifnar1, Ilkap, Inf2, Itpr1, Junb, Kank2, Kbtbd3, Kcna1, Kcnab1, Kcnd2, Kcnq1, Kcnv1, Kctd15, Kif2c, Klf10, Klk8, Lin7b, LOC100362110, LOC100363106, LOC100363987, Rpl19l4, LOC100366057,
LOC100366233, Rbm39, Micos13, LOC361942, LOC499182, LOC499355, LOC501503, LOC502752, Zfp455l1, Scd3, Zfp106, Lpar2, Lyst, Magi2, Mak, Man2c1, Masp1, Mcpt3, Med6, Mfap3, Mllt10, Mllt3, Mmp16, Mobp, Mrpl58,
Mstn, Myl6b, Napa, Ndufv2, Nell2, Nexn, Nfib, Nktr, Nmt1, Nos1ap, Npy, Nr4a1, Nr4a3, Nrarp, Nrp1, Ntm, Olr1493, Parp2, Pcsk2, Pde2a, Pdpk1, Per2, Pgm5, Pik3r2, Polr2f,
Polr2g, Polr2i, Por, Pou2f1, Ppib, Ppid, Ppp1r12a, Ppp1r1a, Ppp3r1, Prickle2, Prkaa2, Prkca, Prkce, Prl4a1, Prmt1, Psma3, Psma6, Psmb3, Psmc4, Psmd10, Pter, Ptk2b, Ptpn3, Ptpn5, Purb,
Rab15, Rab7a, Rab8b, Rabggta, Rala, Rasgrp1, Rasl11a, Rasl11b, Rassf9, Rbfox2, Rbm10, RGD1308143, Zswim9, RGD1562409, Rgs14, Rnf112, Rps7, RT1-Bb, RT1-Da, RT1-Db1, RT1-DMa, Ryk, S100a10, S100a4, S100a9,
SAA2, Sbp, Sec11a, Sec62, Selenow, Serinc1, Serping1, Sf3b1, Sfxn4, Shbg, Sirt7, Skic8, Slc16a7, Slc1a1, Slc24a2, Slc28a2, Slc5a3, Slc6a6, Slc9a4, Smc2, Snapc5, Snn, Snrnp70, Snrpel1, Spa17,
Speg, Sptbn2, Srsf11, Sry, Ss18, Ssh3, St3gal5, Stip1, Stk25, Stx6, Sub1, Supv3l1, Sv2b, Svop, Synj2, Syt12, Taldo1, Tars1, Tcf4, Tesc, Thpol1, Thy1, Tle1, Tnrc6b, Tnxb,
Trim3, Trpc4, Trps1, Ttc8, Ugt1a2, Unc5a, Uqcc2, Vim, Vom2r-ps24, Vom2r46, Vps29, Vwa8, Wipf3, Wrap73, Xpnpep1, Ylpm1, Zfp148, Zfp260, Zfp692

Down-regulated or lower (281):
Grm2, Kcnj8, Tcap, Hbbl1, Tgfb2, Htr2c, Thrsp, Prph, Cnr1, Nog, Ina, Timp2, Gsta5, Mtpn, Ythdf3, LOC100360507, Cadm1, Faim2, Igd, Adra1b, Eloa, C9, Grik1, Nefm, Slc1a3,
Svs3a, Mfge8, Dact2, Sst, Socs2, Scn1a, Stxbp1, Chat, Arhgap25, Mal, Aard, Ndufab1, Capza1, Slc2a1, Stmn1, Spon1, Sdha, Gabrr1, Tf, Akap12, Nefh, Kazn, Alox5, Glmn, Hmgcs2,
Rps6ka1, Clec9a, Adcyap1, Hmga1, Grm8, Chrna5, Adcy6, Ptma, Rcn2, Grb10, Cyp27b1, Hbb-b1, Rab3b, Eef1a2, Ndn, Pygm, Camk2d, Rab10, Ctrl, Ppil2, Arrb1, Pdk4, Pim3, Pla2g4a, Cdk1,
Hsp90b1, Rassf5, Kcnk1, Lpar1, Limk1, Rps24, G3bp2, Bcl2l1, Tmsb15b2, mt-Co2, Pcp4l1, OLR1696, Plcd4, Vezf1, Rapgef4, Stx7, Mbnl2, Ces1f, Atp2a3, Scn11a, Epb41l4b, Id2, Ptpro, Dctn4, Tmem71,
HBA1, Bak1, Cat, Cplx1, Reln, Rhoj, Plp1, Gatm, C1r, Pura, Slc25a23, Rgs1, C8h15orf61, Tbxas1, L3mbtl3, Capn6, Shb, Cited2, Cyp2a3, Slc41a3, Pex1, Il33, Mapk6, Sult1a1, Errfi1,
Tgfa, Hpcal1, St6gal1, Canx, Igfbp6, Ttr, Polr2a, Qdpr, Cyp26b1, Fabp7, Lpl, Rgs4, Thrb, Tat, Insyn1, F3, Mlf1, Pllp, Ctdsp1, Rhov, Dlx5, Il13, Cpsf2, Grm4, Dcn,
Prkar2b, Pex11a, Pkib, Nfkbia, Fam234a, Cd200, Aadat, Csad, Postn, Nnat, Ndufb4, Akr7a3, Gad1, Cd79b, Cnp, Acp5, Fbln5, Nxph3, Fggy, Sh2d4a, Gpx3, Gja1, Kcng1, Lbh, Cyp2b15,
Grk2, Fstl1, Hcrtr2, Serinc5, Grp, Cwf19l2, Mt2, C1ql3, Elavl4, Camk1g, Sephs2, Npy1r, Penk, Plagl1, Aldh7a1, Fcgr2al1, Nacc1, Atp6v1b2, Gadd45a, LOC100362543, Zfp423, Pdhb, Mmp14, Kng2, Myrf,
Tnnc2, Ass1, Gstm2, Cspg5, Bcat1, Galnt6, Rims1, Gucy1a1, Fkbp3, Mtmr10, Pcna, Th, Inpp5d, Plat, Mapk8, Lsm14a, Snap25, Cerkl, Cnksr3, Cpa1, Calb2, Apod, Ctps2, Hivep1, Eva1a,
Sgk1, Cyp2c6, Nkapd1, Slc16a1, F2r, Anxa5, Slc6a1, Nol3, C4bpa, Htr3a, Lrrc8a, C1qb, Blmh, Lamc1, Plpp3, Cryab, Or1f19e, Hsd17b12, Tac1, Lzts1, Nr2f2, Ptgis, Mapk3, Hnf1b, Kdr,
Sucla2, Pex12, Neo1, Dpysl4, Kcnc4, Mios, Ercc8, Cyp11b2, Kif12, Tmeff1, Atp1b2, Cyp11a1, Psmd2, Glul, Ces1dl1, Cycs, Hspa4, Gpx1, Hspb6, Fabp4, Pafah1b3, Birc2, Cntn6, Vgf, Hsd17b4,
Gap43, Arpp21, Lta, Plscr3, Gucy1b1, Plekha1
